# PTPN21

Organism: Homo sapiens
Source: Harmonizome dataset CM4AI KOLF21J CRISPRi Gene Perturbation Atlas
Set type: gene perturbation
Association: gene-gene perturbation associations by differential expression of gene A following perturbation of gene B
Measurement: gene expression by RNA-seq

protein tyrosine phosphatase, non-receptor type 21. The protein encoded by this gene is a member of the protein tyrosine phosphatase (PTP) family. PTPs are known to be signaling molecules that regulate a variety of cellular processes including cell growth, differentiation, mitotic cycle, and oncogenic transformation. This PTP contains an N-terminal domain, similar to cytoskeletal- associated proteins including band 4.1, ezrin, merlin, and radixin. This PTP was shown to specially interact with BMX/ETK, a member of Tec tyrosine kinase family characterized by a multimodular structures including PH, SH3, and SH2 domains. The interaction of this PTP with BMX kinase was found to increase the activation of STAT3, but not STAT2 kinase. Studies of the similar gene in mice suggested the possible roles of this PTP in liver regeneration and spermatogenesis. [provided by RefSeq, Jul 2008] (NCBI Entrez Gene Database, 11099)

Increased expression (247):
TRPA1 HLA-G CH25H PEAK3 SLC2A2 OASL LOC107986837 RSPH4A SLC45A2 VN1R1 ZBED6 TMIGD2 MEPE CELF3 TIGD6 EBI3 MROH6 ADRB2 CNR2 NRROS DRP2 DPYD MTTP GYPB SLC22A13
GJB3 MAGEA4 ELMO3 HGD SSTR1 TM4SF20 GSTM5 TMEM191C SKOR2 SPINK4 TRIM77 SPINK14 LRRC63 B3GNT8 NMUR1 PNLDC1 PODN DCST2 ICAM2 GMNC DLX4 ST18 BRINP2 HAS1 PSCA
GUCY2D MS4A14 KCNE1 CD69 CPB2 GGN LGALS7B LY6L GLYATL1B TENT5D CCN6 SMIM40 CFAP65 FYB1 ZAR1 C20orf204 ZNF593OS IFT70A SPMIP9 TEKTL1 HSFX3 PNMA6F LY6S-AS1 CPNE8-AS1 ANKRD42-DT
REELD1 GPR33 TRPC7 TTR ACOT1 LIPJ ZNF98 ACR NTRK1 FAM167B WDR87 ADGRE3 MTNR1B C1QL3 FAM186A RAB36 LY6K FAM228A GATA5 ALOX5 LRRN4CL LTB ACE2 PLIN4 RFPL1
SLC6A17 F2RL3 NPFFR1 SLC11A1 C16orf78 APOC4 CLEC4D ENTPD2 KCNN3 ZCCHC12 HMGCS2 WFDC6 CST4 TESPA1 HCRT MAMDC4 KLHL1 KLHL6 SPANXC CXCR5 C2orf66 KLF2 RAB40AL ZNF843 C8B
TRIM7 ORM2 NMBR TSPAN16 CITED1 IL21 LMX1A LRRN4 SMPD1 RIIAD1 F13B CTSE HLA-DOB PRR35 FGR ITGAX DMRT1 GSTA1 VAV1 OTOP2 NT5C1B CTSS LY6G6C ARHGAP20 CETP
HS3ST6 TBC1D28 ANGPTL5 TGM4 CARNS1 NXF2 PIK3R6 NUTM2A SLC5A5 PTGDR NUTM2D SYTL4 ALLC TMPRSS13 ZNF534 CCDC59 ADGRF5 SPNS3 ARVCF CXCL6 NOXRED1 ARID5A PTCH2 DPP3 ZNF564
LRRK1 LMO3 MSANTD7 G6PD SUMO4 ZFP3 BMP3 ADAM12 ANKRD55 PDCD6IP EIF3D TCEAL8 COL9A2 BBS9 CRB1 MRPL53 TPH1 TTC39A MRNIP THAP11 CATSPERQ IL1RAPL2 FABP3 LUC7L2 PTGIS
ADAMTS2 ZNF512B FAS CACNG7 WASHC2C LZTR1 CTTNBP2 PRKACA STARD9 EXOC6 NUDT1 IER2 BCL2L14 ADGRL2 NUP42 MORN2 GAPDH GRK4 GPR108 TTLL13 ADORA1 ACSL5 ALKBH2 POLR1H RMND5B
MBOAT7 MED26 ZBTB7C ATAD3C DCAF10 H1-0 HPRT1 GCC2 PLXDC2 CXCL5 DGKB TATDN2 ONECUT1 RPL32 EFHD2 QSER1 INPP5B ZNF814 CSMD1 ESYT3 RBM17 PIP5KL1

Decreased expression (138):
- LIX1L (limb and CNS expressed 1 like)
- TGFB2 (transforming growth factor beta 2)
- CACNA1I (calcium voltage-gated channel subunit alpha1 I)
- EFEMP2 (EGF-like fibulin extracellular matrix protein 2)
- ZNF442 (zinc finger protein 442)
- TUT1 (terminal uridylyl transferase 1, U6 snRNA-specific)
- CCK (cholecystokinin)
- IGSF10 (immunoglobulin superfamily member 10)
- SELENOO (selenoprotein O)
- DACT3 (dishevelled binding antagonist of beta catenin 3)
- PCDH20 (protocadherin 20)
- KYNU (kynureninase)
- VSTM2A (V-set and transmembrane domain containing 2A)
- APLN (apelin)
- KPNA7 (karyopherin subunit alpha 7)
- MBOAT4 (membrane bound ghrelin O-acyltransferase MBOAT4)
- STAB1 (stabilin 1)
- BCAS1 (brain enriched myelin associated protein 1)
- PRSS21 (serine protease 21)
- C16orf54 (chromosome 16 open reading frame 54)
- C11orf87 (chromosome 11 open reading frame 87)
- FGF4 (fibroblast growth factor 4)
- CNDP1 (carnosine dipeptidase 1)
- SHBG (sex hormone binding globulin)
- NWD2 (NACHT and WD repeat domain containing 2)
- ETV2 (ETS variant transcription factor 2)
- SPX (spexin hormone)
- SHD (Src homology 2 domain containing transforming protein D)
- CCDC158 (coiled-coil domain containing 158)
- GFI1B (growth factor independent 1B transcriptional repressor)
- PON1 (paraoxonase 1)
- ARMC12 (armadillo repeat containing 12)
- TAMM41 (TAM41 mitochondrial translocator assembly and maintenance homolog)
- NCR3LG1 (natural killer cell cytotoxicity receptor 3 ligand 1)
- MYZAP (myocardial zonula adherens protein)
- FMO1 (flavin containing dimethylaniline monoxygenase 1)
- LTB4R2 (leukotriene B4 receptor 2)
- MCHR1 (melanin concentrating hormone receptor 1)
- NHLH2 (nescient helix-loop-helix 2)
- ERVW-1 (endogenous retrovirus group W member 1, envelope)
- ADCY10 (adenylate cyclase 10)
- FAM209A (family with sequence similarity 209 member A)
- TNNI3K (TNNI3 interacting kinase)
- ACSS1 (acyl-CoA synthetase short chain family member 1)
- SPAM1 (sperm adhesion molecule 1)
- LOX (lysyl oxidase)
- VIT (vitrin)
- PIH1D2 (PIH1 domain containing 2)
- ANKRD63 (ankyrin repeat domain 63)
- CLDN5 (claudin 5)
- MAP3K19 (mitogen-activated protein kinase kinase kinase 19)
- INHA (inhibin subunit alpha)
- VSIG1 (V-set and immunoglobulin domain containing 1)
- TMEM233 (transmembrane protein 233)
- RHOBTB1 (Rho related BTB domain containing 1)
- B2M (beta-2-microglobulin)
- MALL (mal, T cell differentiation protein like)
- STUM (stum, mechanosensory transduction mediator homolog)
- MAX (MYC associated transcriptional regulator X)
- IPPK (inositol-pentakisphosphate 2-kinase)
- CUL9 (cullin 9)
- ACTG1 (actin gamma 1)
- SH3BGR (SH3 domain binding glutamate rich protein)
- EIF3L (eukaryotic translation initiation factor 3 subunit L)
- SP4 (Sp4 transcription factor)
- MICAL2 (microtubule associated monooxygenase, calponin and LIM domain containing 2)
- ZNF148 (zinc finger protein 148)
- TMEM17 (transmembrane protein 17)
- MBNL2 (muscleblind like splicing regulator 2)
- MITF (melanocyte inducing transcription factor)
- FAM178B (family with sequence similarity 178 member B)
- PADI2 (peptidyl arginine deiminase 2)
- B9D2 (B9 domain containing 2)
- TRPC5 (transient receptor potential cation channel subfamily C member 5)
- TMEM268 (transmembrane protein 268)
- ARHGEF18 (Rho/Rac guanine nucleotide exchange factor 18)
- ABCF3 (ATP binding cassette subfamily F member 3)
- PLIN5 (perilipin 5)
- F3 (coagulation factor III, tissue factor)
- ANGPT4 (angiopoietin 4)
- UQCRFS1 (ubiquinol-cytochrome c reductase, Rieske iron-sulfur polypeptide 1)
- LRRFIP2 (LRR binding FLII interacting protein 2)
- CHMP3 (charged multivesicular body protein 3)
- SATB1 (SATB homeobox 1)
- TAF5 (TATA-box binding protein associated factor 5)
- POLR2L (RNA polymerase II, I and III subunit L)
- GALNT7 (polypeptide N-acetylgalactosaminyltransferase 7)
- STK11IP (serine/threonine kinase 11 interacting protein)
- HTR3A (5-hydroxytryptamine receptor 3A)
- LRP6 (LDL receptor related protein 6)
- BNIPL (BCL2 interacting protein like)
- OXSM (3-oxoacyl-ACP synthase, mitochondrial)
- ZNF214 (zinc finger protein 214)
- CBX5 (chromobox 5)
- MGAT4A (alpha-1,3-mannosyl-glycoprotein 4-beta-N-acetylglucosaminyltransferase A)
- NME1 (NME/NM23 nucleoside diphosphate kinase 1)
- KIF21B (kinesin family member 21B)
- DDX42 (DEAD-box helicase 42)
- RHPN1 (rhophilin Rho GTPase binding protein 1)
- ELAPOR1 (endosome-lysosome associated apoptosis and autophagy regulator 1)
- SNX9 (sorting nexin 9)
- SEC23A (SEC23 homolog A, COPII component)
- C1orf202 (chromosome 1 open reading frame 202)
- CRYAB (crystallin alpha B)
- SNAP23 (synaptosome associated protein 23)
- LAS1L (LAS1 like ribosome biogenesis factor)
- GTF3C4 (general transcription factor IIIC subunit 4)
- PLK3 (polo like kinase 3)
- POGZ (pogo transposable element derived with ZNF domain)
- WIZ (WIZ zinc finger)
- SLC5A10 (solute carrier family 5 member 10)
- CROT (carnitine O-octanoyltransferase)
- ARHGAP17 (Rho GTPase activating protein 17)
- WDR74 (WD repeat domain 74)
- TYSND1 (trypsin like peroxisomal matrix peptidase 1)
- ECD (ecdysoneless cell cycle regulator)
- HMMR (hyaluronan mediated motility receptor)
- SRC (SRC proto-oncogene, non-receptor tyrosine kinase)
- IDH3B (isocitrate dehydrogenase (NAD(+)) 3 non-catalytic subunit beta)
- ZNF846 (zinc finger protein 846)
- COPS8 (COP9 signalosome subunit 8)
- CBLN1 (cerebellin 1 precursor)
- ZNF91 (zinc finger protein 91)
- ZNF681 (zinc finger protein 681)
- CDK11A (cyclin dependent kinase 11A)
- ZFYVE9 (zinc finger FYVE-type containing 9)
- SEPTIN8 (septin 8)
- FAM111B (FAM111 trypsin like peptidase B)
- FAABTP (fatty acid amide binding transmembrane protein)
- MGST1 (microsomal glutathione S-transferase 1)
- TRIM3 (tripartite motif containing 3)
- CPSF7 (cleavage and polyadenylation specific factor 7)
- ARPC5 (actin related protein 2/3 complex subunit 5)
- KLHL18 (kelch like family member 18)
- PARP1 (poly(ADP-ribose) polymerase 1)
- MYEF2 (myelin expression factor 2)
- MAGOHB (mago homolog B, exon junction complex subunit)
- HLA-DRA (major histocompatibility complex, class II, DR alpha)
